# EX229_COLO 205

Organism: Homo sapiens
Source: Harmonizome dataset Tahoe Therapeutics Tahoe 100M Perturbation Atlas
Set type: drug perturbation
Association: gene-drug perturbation associations by differential expression of gene following drug perturbation
Measurement: gene expression by RNA-seq

EX229 perturbation in COLO 205 cell line (Tahoe Therapeutics)

Increased expression (100):
- LMO7 (LIM domain 7)
- TPT1 (tumor protein, translationally-controlled 1)
- EXT1 (exostosin glycosyltransferase 1)
- DNAJC3 (DnaJ heat shock protein family (Hsp40) member C3)
- HSPA5 (heat shock protein family A (Hsp70) member 5)
- INTS6 (integrator complex subunit 6)
- FNDC3B (fibronectin type III domain containing 3B)
- GCLC (glutamate-cysteine ligase catalytic subunit)
- SMAD3 (SMAD family member 3)
- ASPH (aspartate beta-hydroxylase)
- AKAP13 (A-kinase anchoring protein 13)
- PDIA3 (protein disulfide isomerase family A member 3)
- HSP90AA1 (heat shock protein 90 alpha family class A member 1)
- RAB7A (RAB7A, member RAS oncogene family)
- CANX (calnexin)
- ZSWIM6 (zinc finger SWIM-type containing 6)
- ZNF292 (zinc finger protein 292)
- SPTBN1 (spectrin beta, non-erythrocytic 1)
- B2M (beta-2-microglobulin)
- HKDC1 (hexokinase domain containing 1)
- ANXA2 (annexin A2)
- MGAT5 (alpha-1,6-mannosylglycoprotein 6-beta-N-acetylglucosaminyltransferase)
- GOLGB1 (golgin B1)
- CTNNA1 (catenin alpha 1)
- ENO1 (enolase 1)
- HSP90AB1 (heat shock protein 90 alpha family class B member 1)
- PPP1R15A (protein phosphatase 1 regulatory subunit 15A)
- DST (dystonin)
- GULP1 (GULP PTB domain containing engulfment adaptor 1)
- RNF213 (ring finger protein 213)
- TM4SF19 (transmembrane 4 L six family member 19)
- P4HB (prolyl 4-hydroxylase subunit beta)
- HSPA9 (heat shock protein family A (Hsp70) member 9)
- HNRNPA2B1 (heterogeneous nuclear ribonucleoprotein A2/B1)
- GMDS (GDP-mannose 4,6-dehydratase)
- PDZD8 (PDZ domain containing 8)
- HNRNPU (heterogeneous nuclear ribonucleoprotein U)
- FTL (ferritin light chain)
- PABPC1 (poly(A) binding protein cytoplasmic 1)
- GOLGA4 (golgin A4)
- FNIP1 (folliculin interacting protein 1)
- ITGA2 (integrin subunit alpha 2)
- DCBLD2 (discoidin, CUB and LCCL domain containing 2)
- RPL23 (ribosomal protein L23)
- EFNB2 (ephrin B2)
- TOP1 (DNA topoisomerase I)
- SEPTIN9 (septin 9)
- DSCAM (DS cell adhesion molecule)
- MCTP1 (multiple C2 and transmembrane domain containing 1)
- HSP90B1 (heat shock protein 90 beta family member 1)
- HIVEP2 (HIVEP zinc finger 2)
- CXCL8 (C-X-C motif chemokine ligand 8)
- SIK3 (SIK family kinase 3)
- DIP2B (DIP2 acetate--CoA ligase B (putative))
- DIAPH1 (diaphanous related formin 1)
- EIF4G1 (eukaryotic translation initiation factor 4 gamma 1)
- NPM1 (nucleophosmin 1)
- HSPD1 (heat shock protein family D (Hsp60) member 1)
- HCN1 (hyperpolarization activated cyclic nucleotide gated potassium channel 1)
- ERN1 (endoplasmic reticulum to nucleus signaling 1)
- MYO10 (myosin X)
- APLP2 (amyloid beta precursor like protein 2)
- PRRC2C (proline rich coiled-coil 2C)
- JMJD1C (jumonji domain containing 1C)
- ALCAM (activated leukocyte cell adhesion molecule)
- SPAG9 (sperm associated antigen 9)
- LDHA (lactate dehydrogenase A)
- PADI1 (peptidyl arginine deiminase 1)
- KYNU (kynureninase)
- PMM2 (phosphomannomutase 2)
- SIPA1L2 (signal induced proliferation associated 1 like 2)
- ARIH1 (ariadne RBR E3 ubiquitin protein ligase 1)
- HM13 (histocompatibility minor 13)
- RFFL (ring finger and FYVE like domain containing E3 ubiquitin protein ligase)
- HNRNPC (heterogeneous nuclear ribonucleoprotein C)
- FNIP2 (folliculin interacting protein 2)
- SFTPA2 (surfactant protein A2)
- EIF3A (eukaryotic translation initiation factor 3 subunit A)
- MSI2 (musashi RNA binding protein 2)
- TRIM2 (tripartite motif containing 2)
- DNAJC5 (DnaJ heat shock protein family (Hsp40) member C5)
- SLC2A1 (solute carrier family 2 member 1)
- MYO5B (myosin VB)
- FNDC3A (fibronectin type III domain containing 3A)
- HSPH1 (heat shock protein family H (Hsp110) member 1)
- SQSTM1 (sequestosome 1)
- RPS8 (ribosomal protein S8)
- AREG (amphiregulin)
- MACC1 (MET transcriptional regulator MACC1)
- FAT1 (FAT atypical cadherin 1)
- GBE1 (1,4-alpha-glucan branching enzyme 1)
- DSPP (dentin sialophosphoprotein)
- TMC5 (transmembrane channel like 5)
- MCU (mitochondrial calcium uniporter)
- RAB10 (RAB10, member RAS oncogene family)
- CYP3A5 (cytochrome P450 family 3 subfamily A member 5)
- CTNNB1 (catenin beta 1)
- SEC31A (SEC31 homolog A, COPII component)
- CLTC (clathrin heavy chain)
- NFAT5 (nuclear factor of activated T cells 5)

Decreased expression (100):
- ZMYND8 (zinc finger MYND-type containing 8)
- ZBTB20 (zinc finger and BTB domain containing 20)
- VCL (vinculin)
- EGR1 (early growth response 1)
- NDRG1 (N-myc downstream regulated 1)
- ELF3 (E74 like ETS transcription factor 3)
- RNF43 (ring finger protein 43)
- TXNIP (thioredoxin interacting protein)
- GPRC5A (G protein-coupled receptor class C group 5 member A)
- STAT1 (signal transducer and activator of transcription 1)
- BICRAL (BICRA like chromatin remodeling complex associated protein)
- TMEM62 (transmembrane protein 62)
- NCKAP5 (NCK associated protein 5)
- SNTB1 (syntrophin beta 1)
- PARP4 (poly(ADP-ribose) polymerase family member 4)
- GCC2 (GRIP and coiled-coil domain containing 2)
- H1-0 (H1.0 linker histone)
- NPSR1 (neuropeptide S receptor 1)
- HLA-B (major histocompatibility complex, class I, B)
- MECOM (MDS1 and EVI1 complex locus)
- WSB1 (WD repeat and SOCS box containing 1)
- TC2N (tandem C2 domains, nuclear)
- DIAPH3 (diaphanous related formin 3)
- BTBD9 (BTB domain containing 9)
- DDX17 (DEAD-box helicase 17)
- LYZ (lysozyme)
- ATP10B (ATPase phospholipid transporting 10B (putative))
- PTBP3 (polypyrimidine tract binding protein 3)
- TOP2A (DNA topoisomerase II alpha)
- ACTN4 (actinin alpha 4)
- PLSCR1 (phospholipid scramblase 1)
- NCOA7 (nuclear receptor coactivator 7)
- TUFT1 (tuftelin 1)
- TNS4 (tensin 4)
- POLR2A (RNA polymerase II subunit A)
- FOXP1 (forkhead box P1)
- PHF3 (PHD finger protein 3)
- NRIP1 (nuclear receptor interacting protein 1)
- LLGL2 (LLGL scribble cell polarity complex component 2)
- KLF3 (KLF transcription factor 3)
- JUP (junction plakoglobin)
- SLC12A2 (solute carrier family 12 member 2)
- NAALADL2 (N-acetylated alpha-linked acidic dipeptidase like 2)
- SREBF2 (sterol regulatory element binding transcription factor 2)
- ZDHHC20 (zDHHC palmitoyltransferase 20)
- KLHL24 (kelch like family member 24)
- CPEB4 (cytoplasmic polyadenylation element binding protein 4)
- BRCA2 (BRCA2 DNA repair associated)
- SAMD12 (sterile alpha motif domain containing 12)
- MYO1E (myosin IE)
- RABGAP1L (RAB GTPase activating protein 1 like)
- ZMYM2 (zinc finger MYM-type containing 2)
- MEIS2 (Meis homeobox 2)
- MUC20 (mucin 20, cell surface associated)
- EPSTI1 (epithelial stromal interaction 1)
- PAN3 (poly(A) specific ribonuclease subunit PAN3)
- RIGI (RNA sensor RIG-I)
- NECTIN2 (nectin cell adhesion molecule 2)
- BCAS3 (BCAS3 microtubule associated cell migration factor)
- OASL (2'-5'-oligoadenylate synthetase like)
- NT5C2 (5'-nucleotidase, cytosolic II)
- IL20RA (interleukin 20 receptor subunit alpha)
- MPHOSPH8 (M-phase phosphoprotein 8)
- PATJ (PATJ crumbs cell polarity complex component)
- PCK1 (phosphoenolpyruvate carboxykinase 1)
- OGA (O-GlcNAcase)
- SPATS2L (spermatogenesis associated serine rich 2 like)
- SMC4 (structural maintenance of chromosomes 4)
- DNAJC15 (DnaJ heat shock protein family (Hsp40) member C15)
- MX2 (MX dynamin like GTPase 2)
- FOXO3 (forkhead box O3)
- MT1X (metallothionein 1X)
- IRF2BP2 (interferon regulatory factor 2 binding protein 2)
- FMN1 (formin 1)
- ELF2 (E74 like ETS transcription factor 2)
- CCNL1 (cyclin L1)
- EZR (ezrin)
- MAP2K6 (mitogen-activated protein kinase kinase 6)
- ERBB3 (erb-b2 receptor tyrosine kinase 3)
- SCAPER (S-phase cyclin A associated protein in the ER)
- IFT88 (intraflagellar transport 88)
- MKI67 (marker of proliferation Ki-67)
- SLC2A12 (solute carrier family 2 member 12)
- SMIM14 (small integral membrane protein 14)
- HMGB1 (high mobility group box 1)
- UTY (ubiquitously transcribed tetratricopeptide repeat containing, Y-linked)
- KDM3A (lysine demethylase 3A)
- HDAC8 (histone deacetylase 8)
- PTEN (phosphatase and tensin homolog)
- IGF1R (insulin like growth factor 1 receptor)
- GRAMD2B (GRAM domain containing 2B)
- SPINT1 (serine peptidase inhibitor, Kunitz type 1)
- TMPRSS4 (transmembrane serine protease 4)
- LASP1 (LIM and SH3 protein 1)
- TPM4 (tropomyosin 4)
- FUT8 (fucosyltransferase 8)
- ALPK1 (alpha kinase 1)
- RAD51B (RAD51 paralog B)
- RAPGEF5 (Rap guanine nucleotide exchange factor 5)
- ITPKC (inositol-trisphosphate 3-kinase C)
